Organism: Homo sapiens
Source: Enrichr library LINCS L1000 Chem Pert Consensus Sigs
Set type: genes differentially expressed after treatment with a drug or compound
Resource: https://maayanlab.cloud/sigcom-lincs/#/Download

Up-regulated or higher (242):
DRAM1, IGFBP4, TOP2A, STAT6, KLK3, ERG28, ZC3HAV1, PLAAT3, CRYBG1, IGF1R, PIR, MVP, LMO3, NUSAP1, ARL4A, ACSL3, NSDHL, TRIM22, TPSAB1, CRYAB, RDH11, LBR, SDCBP, SPC25, RBPMS,
FLNA, BRD8, ERBB4, NCAPD2, TRIM29, CENPE, SMAD3, SC5D, PSRC1, RACGAP1, HSPB8, LSS, MKI67, PDGFC, PTTG1, ACSL1, KIF20A, NR2F2, SUV39H1, ALCAM, GREB1, NEK2, ECT2, GPR171, OIP5,
ZMYM2, ATF5, AMZ2, TPX2, TP53I3, CCNF, CDC25C, PRC1, SCGB2A2, CTSV, CDCA3, KIF4A, SEC62, S100A4, DHCR24, SCGB1D2, AKAP7, ZMAT3, SESN1, HSD17B7, SCUBE2, BIRC5, ZNF185, CDC20, TSC22D3,
RPS27L, UBE2C, FOLR1, CEP55, OXTR, MSMO1, CKAP2, CENPA, DBI, CDKN1A, RAB9A, CREBBP, RAP2A, GPSM2, KRT15, S100A11, TROAP, IFIT3, LSM5, KIF23, ARHGEF3, CLIC3, FAS, IL7R, RPL36AL,
CITED2, KCNJ16, CCNA2, TACC3, ZMYND8, SLC2A6, APOD, TUBB6, KIFC1, IDI1, JCHAIN, CRABP2, SPAG5, HMGCR, GRINA, HOXC6, ASPM, TTK, MAFB, CYP1B1, INSIG1, FDPS, ARL6IP1, KPNA2, GTSE1,
APOBEC3B, SH3BGRL, FADS2, SLC7A11, CHRDL1, CDC25B, DHCR7, FDFT1, NCAPG, PNRC1, PDZK1, TIGAR, COCH, PLXNB2, HMGCS1, NAT1, CCNB1, TMT1A, TRIM38, BASP1, GPRC5B, MAL, HTATIP2, DDB2, SCD,
CYP51A1, YKT6, ESR1, BUB1, TPP1, STK26, MEIS2, HMGB2, BTG2, HSD17B11, SQLE, PBK, NMI, TBL1X, CKS2, NPY1R, CCNG2, CENPF, HSPB1, EMP3, CCNB2, LDLR, HMMR, ALOX15B, CDC42EP3,
DLGAP5, RBM47, BIRC3, PDCD4, FNBP1, TENT5A, DENND1B, BTG1, KIF11, CCNG1, FOXO4, CCR7, SPR, MAGED2, SHCBP1, USP3, KIF18B, PSPC1, HMGB3, NEU1, VTCN1, SFRP1, SMC4, CDKN3, UBE2S,
ACAT2, HJURP, PIMREG, S100A10, CDKN1B, DCPH1, QPRT, LRP10, DEFB1, KLK11, IER5, RFX5, PLK1, BORA, TOB1, NDC80, AMMECR1, FLRT3, TPSB2, IFIT1, SORL1, TGFBR3, OSR2, JPT1, IRS2,
ARHGAP6, CDCA8, SPDL1, KIF14, FOXM1, PIK3IP1, ERBB2, RAP2B, ESPL1, DEPDC1, UQCRB, KIF18A, HMGN3, AURKA, PDZK1IP1, KRT14, FDXR

Down-regulated or lower (248):
ABCA1, ACOT7, ADAM19, ADAM28, ADM, ADO, ADORA2B, AGT, AKAP12, AKR1B1, AKR1B10, ALDH1A1, AMPD3, ANKRD10, ANO1, ANOS1, ANXA10, APLP2, ASPH, ASPN, ATP2A2, BGN, BMP2, BTBD3, CAPRIN2,
CASP2, CCDC68, CCNB1IP1, CCNE1, CCNE2, CD302, CD55, CD74, CDC25A, CDC45, CDCP1, CFH, CHGB, CLDN10, CLDND1, COG5, COL1A2, COL3A1, COL6A1, COL6A2, COL6A3, COXFA4L2, CREB5, CXCL8, CYB5R1,
DACT1, DDX21, DEPP1, DICER1, DLK1, DNAJB9, DNAJC6, DTL, DUSP6, DUT, EDNRA, EFNB2, EGR1, EGR3, EIF1AY, EIF5A, ELK3, EML3, EMP1, ENO2, EREG, ETS2, ETV5, F2RL1, F3,
FABP5, FAM216A, FAM3C, FKBP1B, FOSB, FOSL1, FXYD6, GATM, GCA, GCH1, GCLC, GFOD1, GFPT2, GMCL1, GMDS, GSAP, GUCY1A1, HEY1, HHEX, HK2, HLA-A, HLA-DQA1, HMGA2, HNRNPL, ID1,
IDH3A, IER3, IFITM1, IFITM3, IFRD2, IL11, INHBA, ITPR3, JAG1, JUN, JUNB, KCNJ2, KDM5D, LAPTM4B, LIF, LOX, LOXL1, LPAR1, LYZ, MAFF, MAP7, MBP, MCM2, MCM3, MCM4,
MCM5, MCM6, MCM7, MICAL2, MMP1, MMP12, MORC4, MSH6, MTCL1, MTHFD1, MUC16, MUC5AC, MUC5B, MYC, NDRG4, NID2, NPAS2, NXT1, OAT, OLFML2A, P2RY14, P4HA1, PAFAH1B3, PCDH17, PDCD11,
PDE4DIP, PDGFRA, PER2, PHACTR2, PHLDA2, PIM1, PLAT, PLAU, PLAUR, PLPP2, PNP, POLE2, POLR2I, POMGNT1, POPDC3, PPIF, PPP1R15A, PPRC1, PRDX2, PRKD3, PRKDC, PRMT1, PSMD13, PTGS2, PTPRD,
PUS7, PWWP3A, RANBP1, RAPGEF5, RCAN1, RFC2, RGS4, RNMT, RPL10, RPS4Y1, RRP12, RTN1, RUFY3, S100A8, SCG2, SCG5, SEH1L, SELENOW, SERPINE1, SHMT2, SIK1, SLC16A1, SLC20A1, SLC25A11, SLC25A14,
SLC39A14, SLCO4A1, SMCHD1, SOCS3, SOD2, SOX11, SPARCL1, SPINK2, SPRY1, SPRY2, SPRY4, SRPX2, SSPN, SSR3, SST, STC1, STK38L, STK39, STMN2, STT3A, STX1A, TBX2, TCIM, TGFA, THAP12,
TIMP3, TMEM147, TMEM165, TMEM230, TMEM231, TNFRSF12A, TPD52, TPPP3, TRIB2, TSPAN3, TSPAN5, TSPAN7, UAP1, UBE2A, UBE2M, UBE2N, UBR7, UNG, USP1, WNT5A, YRDC, ZDHHC6, ZNF365

Gene set: Tozasertib
